Gene list: Menadione_COLO 205
Species: Homo sapiens
Database: Harmonizome dataset Tahoe Therapeutics Tahoe 100M Perturbation Atlas
Description: Menadione perturbation in COLO 205 cell line (Tahoe Therapeutics)
Set type: drug perturbation
Association: gene-drug perturbation associations by differential expression of gene following drug perturbation
Measurement: gene expression by RNA-seq

Increased expression (100):
HSPA5, HSP90B1, BTBD9, MBNL2, UBR2, P4HA1, FNDC3A, ZMYM2, PDIA3, B4GALT5, TM9SF2, MGAT5, CANX, IFNGR1, RNF149, PTEN, COG6, SEC24D, MCTP2, BCLAF1, GFPT1, SREBF2, DNAJC3, TXNIP, PTBP3,
TTC3, GOLGA4, FNDC3B, ERO1A, RALGAPA2, PJA2, HELZ, EXT1, PIK3C2A, PCCA, PDK3, DSCAM, AP3B1, ARRDC3, TM9SF3, NRIP1, TXNRD1, FHIP1A, USP3, NPEPPS, AHI1, FNIP1, NEBL, PHC3, SEL1L,
SUCO, ESRP1, CPEB4, NEDD9, RAB1A, SKIC3, KMT2C, TMEM39A, SAMD12, RAPGEF1, RBM26, BIRC6, TBL1XR1, COPA, USPL1, ERRFI1, PDIA4, ZDHHC20, HIVEP3, KDM6A, YEATS2, TSC22D2, ITCH, ARFGEF2, PPP1CB,
ESYT2, ARGLU1, ATP2C2, MBOAT2, CLTC, MEIS2, TENT2, RBPJ, METTL15, MON2, UBR5, SBF2, XPO1, KDM3A, ADAM17, PACSIN2, EHF, OGA, TNRC6A, MAN1A1, NBAS, MINDY2, PUM2, GRK3, HERC1

Decreased expression (100):
EPSTI1, B2M, TPT1, ANXA2, INTS6, PTMA, EGR1, LCN2, RNF213, IFI6, CYP3A5, SP100, STAT1, DNAJC15, SYNE2, HLA-B, RIGI, MX1, LMO7, TMSB10, LYZ, SQSTM1, C6orf132, STS, RAB7A,
MX2, GAPDH, XAF1, AREG, NPSR1, HCN1, ACTG1, IFI27, JUN, EZR, ZSWIM6, FTL, PLSCR1, RPL35A, PLSCR2, IFIT3, LOC102724023, VCL, MT2A, PERP, GMDS, EIF2AK2, RSAD2, RPS6, PKM,
TSHZ2, NFAT5, TM4SF1, IGFBP3, EPHB2, MYO1E, TMC5, MCL1, RPL23, CATSPERB, MAML2, S100A6, DDX60L, PMP22, ITGA6, TM4SF19, SLC38A1, RPLP1, DDX60, RABGAP1L, PLA2G2A, HSP90AA1, ERN1, IFIH1, IRS2,
NABP1, EFNB2, IFITM3, SLC38A2, MUC20, FOSL1, RPS19, OAS1, TNS4, S100P, BAIAP2L1, SLC16A3, TRIO, CHST11, VMP1, ACTN4, RPS3, NT5C3A, CST3, ZNFX1, OAS2, RPS12, NAALADL2, ARHGEF38, UBAP2
